# Fibronectin Rescue Ccm3-Deficient Independent GSE137426 2

Organism: Homo sapiens
Source: Enrichr library RNAseq Automatic GEO Signatures Human
Set type: genes differentially expressed between conditions of a GEO RNA-seq study

Up-regulated or higher (250):
ABCG2, ACTR3B, ADAM15, ADAMTS4, ADAMTS9, ADCY4, ADRB2, AK4, ALDH1A2, ALS2CL, ANKS1A, ANO2, ANO4, ANXA3, AOPEP, APLN, APOL1, APOL3, APOL6, AQP1, ARHGAP23, ARHGEF3, ARL4C, ARRB1, ASS1,
ATP2B4, ATP8B2, B4GALT5, BMX, BTG2, C1orf115, C1orf198, CADPS2, CALML4, CAMK2D, CARMIL1, CASP10, CAV1, CAVIN2, CCDC69, CCL14, CCM2L, CD47, CD55, CD59, CDC25B, CERT1, CFI, CHN1, CLIC2,
CLU, CMKLR1, CPE, CRNN, CSF2RB, CTSH, CTSL, CYYR1, DHCR24, DIPK2B, DNASE1L1, DTX3L, DYSF, E2F8, ELMO1, ELOVL6, EPHA4, EXOC6, EZR, FAM107A, FAM117A, FAM124B, FBN2, FIG4, FLI1,
GALNT15, GIMAP1, GIMAP2, GIMAP4, GIMAP5, GIMAP6, GIMAP7, GIMAP8, GP6, GPD1L, GPRC5A, GPRC5B, GRB14, GRK5, GSDMC, HDAC1, HEG1, HID1, HLA-C, HLA-E, HSD17B12, HSD17B2, HSPA12B, HSPA4L, ICAM1,
IFI16, IFITM2, IFITM3, IGFBP4, IGFBP6, IL3RA, IL6R, IRF1, ITGA6, ITGB4, ITM2B, KAZN, KCNJ12, KCNK6, KCNN4, KCTD12, KLF2, KLF4, LAP3, LDB2, LETM2, LGALS9, LHX6, LMO2, LMO7,
LOX, LPCAT1, LRRC32, LTA4H, LTF, LYN, LYPD5, LYRM1, LYVE1, MALL, MANSC1, MERTK, MMP1, MMP28, MN1, MPZL2, MSRB3, MTMR9LP, MYZAP, NAGA, NDRG1, NEDD4L, NET1, NFATC2, NHSL3,
NID1, NIPAL3, NLRP2, NPR1, NRP2, NUDT16, OAF, OSBPL10, OSMR, PABPC1, PARP9, PCDH12, PDE2A, PDIA5, PDK4, PECAM1, PIK3C2B, PIR, PLA1A, PLAC8, PLAT, PLCD3, PLEKHG1, PLK2, PLPP3,
PMP22, PODXL, PPP2R5A, PRICKLE1, PRKCE, PRKCH, PROS1, PSMB8, PSMB9, PTPRM, RAB11A, RAB27A, RALGAPA2, RAPGEF5, RASA4, RNASE1, RNF125, RNF145, RP11-61L23.2, S100A10, S100A6, S1PR1, SEL1L3, SELP, SERPINB1,
SH3BGRL2, SHE, SHROOM3, SIAE, SLC44A2, SLCO2A1, SNN, SORBS2, SOX13, SPNS2, SPTLC2, SQOR, ST6GALNAC3, STARD8, STING1, STOM, SULF2, SULT1A4, SUN1, SYNE3, TAP1, TBC1D2, TCN2, TEK, THBD,
TJP2, TLNRD1, TM4SF1, TM4SF18, TMEM140, TMTC1, TNFRSF1B, TNFSF4, TRIM25, TRNP1, TSC22D3, TSPAN18, TSPAN7, TUBA4A, TXNIP, UBE2F, UBE2L6, VAMP8, VASH1, VSIR, VWF, WARS1, ZCCHC2, ZNF185, ZNF438

Down-regulated or lower (250):
NT5DC2, GDF6, ADAMTS6, DAAM1, RASSF2, TNFSF15, SDC3, RFX2, ITGB3, PIEZO2, NOL4L, SIM1, FER1L6, MYO10, ID3, ITGA2, GRAMD1B, DIP2C, ERRFI1, COL4A1, PDE3A, ZNF618, TGFBI, PTGS2, DCHS1,
FBLN5, ELL2, MYADM, SOX4, PLPP4, CXCR4, HEY2, CST1, IL31RA, DCBLD2, ALDH1A1, ZNF462, RGS5, RHOB, CCDC68, ISOC1, SLITRK4, COL12A1, FILIP1L, ARMCX2, KRT7, SLC6A15, PCSK6, NEGR1, F2RL1,
MS4A6A, ZNF175, PLA2R1, AR, BPGM, GPX8, ZNF117, DSE, EDIL3, PVR, CXCL8, MRC2, FAT1, DLC1, SULT1E1, GREM1, CDH11, INSYN2B, ASNS, NRG1, RNF121, CABLES1, SVIL, ARMCX4, NAV1,
DUXAP9, CXADR, BDH1, MEST, RAB11FIP1, MOV10L1, LRRC17, UBASH3B, IL33R, MMP10, BGN, VMP1, CLCN4, ITGAV, ACSL1, GLIPR1, RUNX1, PFKFB3, TSPAN13, EPB41L3, ADAMTS12, CHST1, TUSC3, NUDT4, ABCA8,
MYO1D, ATOH8, SMURF2, DOCK10, PLA2G4A, CDK14, FHOD3, NF2, HMGA2, CEP170, ESM1, SLC7A2, ALX1, TRIO, TOX2, SAT1, ANKRD50, PTPRU, GRB10, PMEPA1, BMPR1A, MAL2, FRMD4A, GMFB, FLRT2,
NRIP3, RAB3B, MT1E, ANGPT2, SCRN1, INHBA, TUBA1A, FSTL3, AC112198.1, EDA2R, LYPD1, RIMS2, PPARG, ERCC6, PRKACB, KIAA0040, S1PR3, SERPINE1, DSEL, LRIG1, ENC1, VCAN, CBS, GBA2, CCDC85A,
GDF15, BIRC2, SFRP1, PTK7, PLEKHG2, MICAL1, CCN2, PTGS1, LIPG, TMEM47, TRAF1, ATP1B1, PDE5A, TFPI2, IL32, ANKRD1, PDE3B, PTPRK, FOXC2, C12orf75, MLLT11, ZC4H2, SORT1, GATA6, P3H2,
TP53INP2, SP8, RGS4, KSR2, SGK1, RAI14, COL5A1, HHIP, CRISPLD1, MMP14, FN1, NEXN, CADM3, OSGIN2, RTN4, ST8SIA4, IDS, DCBLD1, HBEGF, PTPN22, SLC30A3, GPR143, STC2, DTNA, MSMP,
SEMA3D, NBPF14, AMPH, RHOBTB3, ATP7A, DPYSL3, ROBO1, MGP, TNFRSF10D, DKK3, BASP1, GADD45B, TAGLN, PLXNA4, MICAL2, CCDC80, SHC3, RGL1, CYBA, NLGN1, VNN1, PFKP, MAML3, RCN3, POSTN,
P4HA3, HECW2, YIPF5, LTBP1, SKIL, CERK, GDF7, CAMK1D, GLDC, ZNF704, KLHL13, AUTS2, TPM1, ZNF516, PDGFB, SPARC, SH3BP4, GALNT10, TBC1D16, RNF152, TGFB2, SPECC1, SDC2, RND3, ETV1

Study: GSE137426
